Organism: Homo sapiens
Source: Harmonizome dataset DeepCoverMOA Drug Mechanisms of Action
Set type: drug perturbation
Association: gene-small molecule associations by differential expression of gene following small molecule perturbation
Measurement: protein expression by mass spectrometry

High expression (99):
- NR1D2 (nuclear receptor subfamily 1 group D member 2)
- CBR3 (carbonyl reductase 3)
- DNAH12 (dynein axonemal heavy chain 12)
- PLIN2 (perilipin 2)
- ABHD4 (abhydrolase domain containing 4, N-acyl phospholipase B)
- PIP (prolactin induced protein)
- PXDN (peroxidasin)
- NAA38 (N-alpha-acetyltransferase 38, NatC auxiliary subunit)
- ASXL2 (ASXL transcriptional regulator 2)
- LRP10 (LDL receptor related protein 10)
- ANGPTL4 (angiopoietin like 4)
- ETNK2 (ethanolamine kinase 2)
- RFNG (RFNG O-fucosylpeptide 3-beta-N-acetylglucosaminyltransferase)
- SBSN (suprabasin)
- BMP4 (bone morphogenetic protein 4)
- PRELID3B (PRELI domain containing 3B)
- CYP24A1 (cytochrome P450 family 24 subfamily A member 1)
- ABHD5 (abhydrolase domain containing 5, lysophosphatidic acid acyltransferase)
- MRPL50 (mitochondrial ribosomal protein L50)
- FAM241B (family with sequence similarity 241 member B)
- JDP2 (Jun dimerization protein 2)
- ERH (ERH mRNA splicing and mitosis factor)
- ADIRF (adipogenesis regulatory factor)
- SEMA3B (semaphorin 3B)
- ATP5PF (ATP synthase peripheral stalk subunit F6)
- PRELID1 (PRELI domain containing 1)
- SF3B5 (splicing factor 3b subunit 5)
- JPT1 (Jupiter microtubule associated homolog 1)
- RNF135 (ring finger protein 135)
- CENPH (centromere protein H)
- HMGCR (3-hydroxy-3-methylglutaryl-CoA reductase)
- TIMM13 (translocase of inner mitochondrial membrane 13)
- MSANTD4 (Myb/SANT DNA binding domain containing 4 with coiled-coils)
- LIMCH1 (LIM and calponin homology domains 1)
- MAN2A2 (mannosidase alpha class 2A member 2)
- FGFBP1 (fibroblast growth factor binding protein 1)
- STYK1 (STY kinase 1)
- TMEM135 (transmembrane protein 135)
- TMT1A (thiol methyltransferase 1A)
- EPHX4 (epoxide hydrolase 4)
- RNF181 (ring finger protein 181)
- SOS2 (SOS Ras/Rho guanine nucleotide exchange factor 2)
- HNRNPU (heterogeneous nuclear ribonucleoprotein U)
- MYT1 (myelin transcription factor 1)
- STC2 (stanniocalcin 2)
- DNAJC22 (DnaJ heat shock protein family (Hsp40) member C22)
- ZNF623 (zinc finger protein 623)
- NTAN1 (N-terminal asparagine amidase)
- TIMM8B (translocase of inner mitochondrial membrane 8 homolog B)
- NHSL1 (NHS like 1)
- IL6ST (interleukin 6 cytokine family signal transducer)
- ABCC9 (ATP binding cassette subfamily C member 9)
- PET100 (PET100 cytochrome c oxidase chaperone)
- AKR1C3 (aldo-keto reductase family 1 member C3)
- SLC4A11 (solute carrier family 4 member 11)
- PLAUR (plasminogen activator, urokinase receptor)
- NCOR1 (nuclear receptor corepressor 1)
- B4GALT3 (beta-1,4-galactosyltransferase 3)
- SLC39A11 (solute carrier family 39 member 11)
- VIM (vimentin)
- GLRX (glutaredoxin)
- FAM117A (family with sequence similarity 117 member A)
- CHPF (chondroitin polymerizing factor)
- ADAMTS7 (ADAM metallopeptidase with thrombospondin type 1 motif 7)
- FBN3 (fibrillin 3)
- STMN1 (stathmin 1)
- MEGF6 (multiple EGF like domains 6)
- MISP3 (MISP family member 3)
- SYNPO (synaptopodin)
- CSTF2 (cleavage stimulation factor subunit 2)
- DTD2 (D-aminoacyl-tRNA deacylase 2)
- POLR1H (RNA polymerase I subunit H)
- PDIA4 (protein disulfide isomerase family A member 4)
- FGFRL1 (fibroblast growth factor receptor like 1)
- RBX1 (ring-box 1)
- EIF4EBP1 (eukaryotic translation initiation factor 4E binding protein 1)
- SREBF2 (sterol regulatory element binding transcription factor 2)
- TIPIN (TIMELESS interacting protein)
- SLC45A4 (solute carrier family 45 member 4)
- FAT2 (FAT atypical cadherin 2)
- GALT (galactose-1-phosphate uridylyltransferase)
- POMP (proteasome maturation protein)
- PTPRD (protein tyrosine phosphatase receptor type D)
- MT1F (metallothionein 1F)
- HSBP1 (heat shock factor binding protein 1)
- GEMIN7 (gem nuclear organelle associated protein 7)
- MED8 (mediator complex subunit 8)
- CUTA (cutA divalent cation tolerance homolog)
- FAR1 (fatty acyl-CoA reductase 1)
- PBXIP1 (PBX homeobox interacting protein 1)
- MAP3K12 (mitogen-activated protein kinase kinase kinase 12)
- FKBP14 (FKBP prolyl isomerase 14)
- ZBTB44 (zinc finger and BTB domain containing 44)
- ATP6V1F (ATPase H+ transporting V1 subunit F)
- SLC38A2 (solute carrier family 38 member 2)
- MRC2 (mannose receptor C-type 2)
- DAP (death associated protein)
- ENPP1 (ectonucleotide pyrophosphatase/phosphodiesterase 1)
- DUSP5 (dual specificity phosphatase 5)

Low expression (100):
RHOD, IFIT1, SERPINC1, SARAF, RAB40C, XRN2, AMMECR1, CRABP2, MYH7, TTC31, HAPSTR1, PPTC7, RTL8C, PAH, TSPAN3, RNF145, FGFR1OP2, NET1, GSTZ1, FRMPD1, USP19, ZNF839, UGCG, FBXW4, GRTP1,
SEC22A, STON2, JMJD4, SCNN1A, ZNF2, RUFY3, IFT43, DSTYK, PEX26, TRMT2B, ICOSLG, SLC43A2, FAM86B2, DOCK3, ZNF587B, EREG, PTPN18, ZNF700, ARHGAP42, WHAMM, SAYSD1, FAM171A1, FLII, CALD1, KIAA1210,
F2RL1, HNRNPK, DONSON, PPARD, HBS1L, DOCK11, KLHDC8B, PAQR7, FDFT1, SLC39A3, AGAP2, NPW, TMBIM6, ENTPD4, PRMT6, APOBEC3D, VMA21, GMNN, ABCA13, ARG2, ZNG1A, APOB, TXNDC16, VAPA, OTUB2,
DKK1, SMOX, NR1H2, IGF1R, NIPA1, OIP5, DDTL, GHITM, CRADD, UCHL5, ACTBL2, BDNF, COMMD2, STOML2, FUT1, DHRS3, DHRS2, PDP2, LYST, KRT8, SLC26A2, MLH3, SERPINB1, IRF5, BRSK1

Gene set: Evacetrapib
Link: https://pubchem.ncbi.nlm.nih.gov/compound/49836058
